Organism: Mus musculus
Source: Enrichr library TF Perturbations Followed by Expression
Set type: genes differentially expressed after knockdown, knockout, mutation or overexpression of the named gene
Resource: http://www.ncbi.nlm.nih.gov/geo/

Up-regulated or higher (253):
Skic8, Krt7, Lad1, Dynlt3, Hmgn1, Txndc17, Tkt, Pkp1, Bhlhe40, Rpl35a, Tdh, Col17a1, Nrarp, Sat1, Aqp3, Rpl9, Anxa1, Clu, Defb1, Rps12, Trim29, Cd44, Dsc1, Rnh1, Il13ra1,
Polr3g, Lratd1, Fau, Pgam1, Rps15, Ripk4, Mknk2, Eppk1, Eef1b2, Rps11, Acsl5, Hspa1a, Fxyd3, Cox7a2l, Gsdmc, Ly6d, Rab11a, Rpl21, Atp11b, Eef1g, Rpl11, Rpl15, Rbp1, Tpm4, Rpl6,
Dstn, Fam162a, Dsc2, SDR16C6P, Dsp, Bsg, Rplp1, Glo1, Xbp1, Rps10, Hsp90ab1, Pabpc1, Nptn, Pmaip1, Klf10, Rps8, Fos, Sdc1, Wnt4, Rpl17, Ddx3y, Sqle, Ralbp1, Lgals3, Hk2,
Ppp1r3b, Laptm4a, Eif3i, Dbi, Cstb, Dazap2, Rpl13a, Bod1, Pgk1, Vkorc1, Esrp1, Pard6g, Rps14, Rpl14, Serpinb5, Abracl, Clptm1l, Rps20, Krt6a, Ddit4, Rpl7a, Cd109, Tuba4a, Perp, Lgals7,
Krt17, Ctsc, Sprr1b, Uqcrc1, Rpl34, Fhl2, Pdap1, Rab10, Tomm6, Egln1, Rps7, Prdx1, Selenop, Nop10, Gjb6, Serpinb2, Rpl37a, Polr1d, Ptprf, Rps5, Cst6, Pomp, Lancl1, Hadh, Jup,
Tgm3, Krt15, Gja1, Nop53, Eif3k, Prnp, Plp2, CKMT1A, Sfn, Lypd3, Atp6v0c, Rpl32, Eif4b, Rpl22, Xdh, Rpl19, Idh1, Irx3, Rnase4, Dgka, Krt16, S100a16, Anxa2, Selenow, Pfkl,
Hspa1b, Krt6b, Fabp4, Ezr, Prr13, Rpl13, S100a9, Itga6, Mfhas1, Snhg8, Rpl27a, Enah, Atp6v1a, Rps23, Sprr1a, Gpx1, Cd9, Saraf, Tmem123, Ace2, URAHP, Rps25, Tgfbi, Lamp2, Gpc1,
Sprr2d, Atp6v1g1, Stard10, Crabp2, Tomm20, Rab25, Rps27a, Dsc3, Nsun2, Rpl36a, MT2A, Rpl8, Duoxa1, Il33, Anxa8, Rpl36, Rpl7, Tns4, Neat1, Plbd1, S100a11, Pkp3, Rps21, Ldha, Apoc1,
Btf3, Krt14, Mif, Endou, Fabp5, Slc9a1, Rps13, Rpl4, Csnk1a1, Pcyox1, Ano1, Krt5, Ptprz1, Arpc2, Bnip3, Cd24a, Rps9, Ahcy, Rpl35, Sptssa, Qars1, Pkm, Degs1, Rac1, Rpsa,
Polr2k, Fgfbp1, Rpl27, Vav3, Rpl28, Gsto1, Atp1a1, Hmgcs1, Tpp1, Mafb, Hif1a, Ugt1a10, Nhp2, Rpl18, Ndrg1, Coxfa4l2, Rps3, Mpzl2, Eef2, S100a8, Rps24, Cdh1, Rpl10a, Rplp2, Thbd,
Tpi1, Slc2a1, Gjb2

Down-regulated or lower (261):
Ndufa13, Krtdap, Crct1, H19, Eno3, Ppic, Trex2, Ptgr1, Gprin2, Bpifc, Casq1, Tac1, Egfl6, Col5a1, Gars1, Fnta, Tceal7, Acta1, Bgn, Csnk2b, Zfand6, Itgb1bp2, Postn, Myoz2, Rcn3,
Tpt1, Pcna, Crabp1, Fth1, Aloxe3, Nedd4, Cdkn1c, Krt10, Itprid2, Anp32b, Dlk1, Ybx3, Tnnt1, Uqcrb, Aif1l, Usp2, Cnbp, Mki67, Ifi30, Il36a, Slc25a4, Spns2, Dapl1, Psmc5, Lum,
Cysrt1, Lgals1, Klk5, Eif1, Psma4, Tuba1b, Eef1a1, Ivl, Il36rn, Trps1, Mybpc1, Lce1b, Dpt, Nrdc, Krt77, Cpa3, Col4a1, Myh8, Agtr2, Oser1, Srgn, Blmh, Col6a3, Eps8l1, Agpat5,
Anxa9, Hspb1, Cdsn, Cd34, Fstl1, Alox12b, ADH1A, Serpinf1, Atp1b4, Cfap57, Mapk13, Twist2, Tnni1, Retreg1, Glrx, Oaz1, Atp5mc3, Btg1, Meg3, Actn2, Lipm, Vim, Csrp3, Hal, Gramd1c,
Col3a1, Orm1, Serpinb7, Hrnr, Rars1, Ube2d3, Sdr16c5, Fndc9, Dgat2, Rps19, Krt80, Tob1, Calml3, Ppia, Tnnc1, Ptma, Psmd8, Col1a2, Smpd1, Dmkn, Hebp2, Rpl23, Col5a2, Sdcbp2, Sbsn,
Serpinh1, Ctsl, Gsta1, Myot, Cnfn, Rplp0, Col4a2, Rab5a, Osbpl1a, Sparc, Krt79, Sln, Ccnd2, Ptch1, Klk7, Flg, Ttn, Uba52, Grb10, Ifrd1, Pla2g2f, Serpina12, Lce1c, Pmp22, Tceal9,
Pebp1, Ggct, Tnni2, Tmem40, Vgll3, Smpx, Cav1, Elovl1, Cox7a2, Fam25a, Slco3a1, Krt23, Pcsk6, Calm2, H1f0, Ecm1, Clic3, Casq2, Stmn1, Lce1f, Myl6, Atp5f1d, Pacsin2, Tnnt3, Mest,
Neb, Atp6v1c2, Itm2a, Srl, Myadm, Ubl3, Cma1, Igf2, Ifitm2, Tmsb4x, Hopx, Yod1, Fmo2, Map1lc3a, Coxfa4, Col6a2, Atp5pd, Smpd3, Lce1d, Pcolce, Gsta2, Srpk1, Myh3, Gng4, Klk8,
Fbn1, Cdh11, Xist, Prdm1, Pgam2, Ctnnbip1, Gm2a, Rbbp7, Tuft1, Mboat2, H2az1, Akap12, Psapl1, Lgalsl, Irf6, Krt78, Cnn3, Loricrin, Mylpf, Susd2, Tnnc2, Tmsb10, Itih5, Rnf11, Ggh,
Prxl2b, Tmcc3, Xkrx, Pxdn, Lypd5, Efemp1, Ckm, Sdr42e1, Kprp, Atp2a1, Gpld1, Tex264, Esyt3, Asprv1, Fhl1, Myl1, Nlrp10, Lpl, Col6a1, Ubc, Elmod1, Vcp, Ap3s1, Laptm4b, Il18,
Bex1, Dek, Krt1, Sparcl1, Pof1b, Thy1, Actc1, Nt5c3, Col1a1, Slc46a2, Nkpd1

Set: IRF6 KO MOUSE GSE5800 CREEDSID GENE 153
Study: GSE5800
